Gene set: AA-56-JY17_10uM
Species: Homo sapiens
Database: Harmonizome dataset NIBR DRUG-seq U2OS MoA Box Gene Expression Profiles
Description: Dose=10uM, Carglumic Acid, Carbamoyl Phosphate Synthetase 1 (CPS1) Activators targeting CPS1 (Novartis, 121396)
Link: https://pubchem.ncbi.nlm.nih.gov/compound/121396
Set type: drug perturbation
Association: gene-drug perturbation associations by differential expression of gene following drug perturbation
Measurement: gene expression by RNA-seq

Increased expression (67):
- HCFC1R1 (host cell factor C1 regulator 1)
- FTL (ferritin light chain)
- MDK (midkine)
- PPDPF (pancreatic progenitor cell differentiation and proliferation factor)
- DCXR (dicarbonyl and L-xylulose reductase)
- SERF2 (small EDRK-rich factor 2)
- SYNGR1 (synaptogyrin 1)
- PDIA4 (protein disulfide isomerase family A member 4)
- NT5DC2 (5'-nucleotidase domain containing 2)
- TPI1 (triosephosphate isomerase 1)
- APRT (adenine phosphoribosyltransferase)
- NME4 (NME/NM23 nucleoside diphosphate kinase 4)
- MZT2A (mitotic spindle organizing protein 2A)
- RPS2 (ribosomal protein S2)
- MZT2B (mitotic spindle organizing protein 2B)
- SLC25A39 (solute carrier family 25 member 39)
- GSTP1 (glutathione S-transferase pi 1)
- LY6E (lymphocyte antigen 6 family member E)
- ABHD14B (abhydrolase domain containing 14B)
- MRPL13 (mitochondrial ribosomal protein L13)
- C19orf33 (chromosome 19 open reading frame 33)
- GPX4 (glutathione peroxidase 4)
- FHL2 (four and a half LIM domains 2)
- TIMP1 (TIMP metallopeptidase inhibitor 1)
- CA9 (carbonic anhydrase 9)
- UQCC2 (ubiquinol-cytochrome c reductase complex assembly factor 2)
- RPS19 (ribosomal protein S19)
- EEF1D (eukaryotic translation elongation factor 1 delta)
- FKBP1A (FKBP prolyl isomerase 1A)
- GPX1 (glutathione peroxidase 1)
- RPS5 (ribosomal protein S5)
- S100A9 (S100 calcium binding protein A9)
- RPL28 (ribosomal protein L28)
- NAXE (NAD(P)HX epimerase)
- DGAT1 (diacylglycerol O-acyltransferase 1)
- RPP21 (ribonuclease P subunit p21)
- MT1X (metallothionein 1X)
- PHLDA2 (pleckstrin homology like domain family A member 2)
- RNASEH2C (ribonuclease H2 subunit C)
- PRDX5 (peroxiredoxin 5)
- TNNT1 (troponin T1, slow skeletal type)
- SH3BGRL3 (SH3 domain binding glutamate rich protein like 3)
- S100A6 (S100 calcium binding protein A6)
- MPP3 (MAGUK p55 scaffold protein 3)
- ALDOC (aldolase, fructose-bisphosphate C)
- RPS18 (ribosomal protein S18)
- TNIP1 (TNFAIP3 interacting protein 1)
- TMSB10 (thymosin beta 10)
- LARP6 (La ribonucleoprotein 6, translational regulator)
- SELENOW (selenoprotein W)
- SERINC2 (serine incorporator 2)
- PHPT1 (phosphohistidine phosphatase 1)
- KRT81 (keratin 81)
- GALK1 (galactokinase 1)
- RABAC1 (Rab acceptor 1)
- MYBL2 (MYB proto-oncogene like 2)
- COPS6 (COP9 signalosome subunit 6)
- BLVRB (biliverdin reductase B)
- PRDM16 (PR/SET domain 16)
- TSTD1 (thiosulfate sulfurtransferase like domain containing 1)
- QPRT (quinolinate phosphoribosyltransferase)
- SERP1 (stress associated endoplasmic reticulum protein 1)
- MAGED2 (MAGE family member D2)
- RPS15 (ribosomal protein S15)
- GUK1 (guanylate kinase 1)
- GPNMB (glycoprotein nmb)
- UCP2 (uncoupling protein 2)

Decreased expression (51):
HSP90AB1, DHRS2, TPM1, HSPA8, ACTG1, NONO, DNAJC5, SLC25A3, SNRPA, SRSF2, SRSF3, ST13, HADH, HNRNPD, PSMD7, DYNLL1, EIF6, HNRNPA2B1, RAN, HNRNPC, RBM3, MED10, EIF4G2, CIRBP, SFPQ,
DNAJA1, SHC1, YBX1, CAPN2, MCM3, SYPL1, SKA2, VCL, NPM1, MAGED1, DTYMK, C6orf89, PCLAF, DNMT3A, CCT6A, SDF2L1, ZNF207, SOCS5, SRSF9, APEX1, MAGEA1, FIGN, XPC, FUS, NMRK1,
HNRNPAB
